Organism: Homo sapiens
Source: Enrichr library L1000 Kinase and GPCR Perturbations
Set type: genes differentially expressed after knockdown, knockout, mutation or overexpression of the named gene
Resource: https://clue.io/

Up-regulated or higher (300):
ABCB6, ABCC5, ABHD10, ABHD18, ACADS, ACKR2, ADAMTS13, AHSA1, ALDOC, ANAPC13, APOBEC3C, ARHGEF11, ARR3, ASPHD1, ASPSCR1, ATG3, ATPAF2, ATRX, ATXN8OS, AURKAIP1, BNIP3, BPY2, BRF1, C22orf46P, C6orf15,
C6orf62, CADM1, CBR1, CCDC15, CCL13, CDC50A, CEBPZ, CELA2A, CELA3A, CELA3B, CFAP74, CGRRF1, CHIA, CHMP1A, CHORDC1, CHRDL1, CLDN11, CLPB, CMAHP, CNR2, CNTLN, CNTN2, COA1, COLEC11, COQ3,
COX7A2, CREG1, CROCC, CRTAC1, CRYBB2, CSDC2, CSTF1, CTNNA3, CTRB2, CYP11A1, CYP2A7, DCHS2, DCP2, DESI1, DGKA, DGKI, DHX15, DIS3, DLC1, DLL3, DMAC2L, DNAH17, DNAJA4, DNAJB14, DNAJC13,
DPY19L1, DRD2, DUS2, DYNC1I1, DYNLT3, ECH1, EEF1A1, EIF1, EIF2B4, EIF3M, EIF4A1, EIPR1, ELAC1, ELMO2, EMC7, EPB41L4A, EPHA5, ERVMER34-1, ETNK2, ETV6, EWSR1, EXOSC4, EZH1, F7, FAM149B1,
FAS, FBXO42, FKSG49, FOXP3, FSTL4, FUT1, GABRG2, GAPVD1, GAR1, GFRA2, GNAI1, GNB1L, GNL3LP1, GPR171, GVINP1, GYG2, HABP4, HBB, HERC6, HFE, HIF3A, HMGXB3, HSPBAP1, HTN1, HUS1,
HYAL2, IFNA21, IGHA1, IKBKG, IL1RAPL2, IL33R, INS, INSIG1, IQSEC2, ISG20, ITGB1BP1, KCTD7, KHDC4, KIR2DL1, KLHL35, KMT2D, KRT84, LAMP2, LCT, LINC00328, LMBRD1, LOC647070, LOC729164, LRRC23, LRRC40,
LRRC47, LUZP2, LZTS1, MAGEB2, MAPK4, MARCHF7, MARS1, MASP2, MATR3, MCOLN1, MCTS1, MED7, METTL18, MOS, MOSPD2, MPP2, MRPS22, MTERF1, MVK, MYEF2, NAMPT, NAXD, NCR1, NCR2, NELFA,
NOD1, NOLC1, NOP2, NOS2, NPC1, NPR1, NUP205, ODAD2, OGFR, ONECUT2, OR10J1, OR1G1, OR52A1, OR6A2, OTUD4, PARP6, PAX3, PCDHB6, PFDN6, PLA2G6, PLAC1, PLAC4, POLG2, POU3F3, PPIA,
PPP2R5A, PPP4R1, PPP6C, PRPH2, PRX, PSEN1, PSG7, PSMB1, PSMC1, PSMD11, PSMD12, PSMD4, PSME3, PTTG3P, RACK1, RALGPS2, RBM26, RBMX2, RBPJL, RDH14, RECQL5, RETREG3, RGS14, RGSL1, RIMS1,
RIPOR2, RPF1, RPL13P5, RPL23A, RPL23AP32, RPL26L1, RPL27, RPL3, RPL30, RPL35, RPL35A, RPL41, RPL7A, RPL9, RPS10, RPS15, RPS15A, RPS16, RPS18, RPS19, RPS4X, RPS6KA5, RSRC1, RUNX1, RUSF1,
SACM1L, SCARB1, SCO2, SHOX, SKAP1, SLC11A2, SLC12A3, SLC12A4, SLC19A3, SLC35A5, SLC66A3, SLC6A1, SMR3A, SP140, SPTB, SSX3, STATH, STN1, SUSD5, SYNGR4, TAF1A, TAF2, TCP1, TGFBI, THRB,
TMEM208, TNFSF15, TNIK, TNXB, TRIM66, TSC22D3, TSPO2, TUB, TUBGCP2, TYRO3, TYW2, UBOX5, VPS39, VWA7, WASHC3, WDR25, WDR4, ZBTB32, ZC3HAV1, ZFP30, ZFP36, ZFP37, ZNF280A, ZNF451, ZNF512B

Down-regulated or lower (300):
ABI1, ACTR1B, ACTR8, ADAM15, ADCY10, ADCYAP1R1, AGO1, AGRN, AHSP, ALDOAP2, ANKRD2, ANKRD26, ANKRD7, APEX1, ARID5A, ARSD, ASCL2, ASMTL-AS1, ATAD3A, ATP2B3, AUNIP, AVP, AVPR1A, BAG6, BAZ2A,
BCL3, BCL7C, BCR, BEAN1, BORA, BTD, C9orf40, CACNG5, CADPS, CALCR, CAMK2A, CARD10, CATSPERG, CCDC22, CCDC25, CCDC71, CD226, CDK4, CHD2, CHRNB1, CIB2, CIC, CLASP1, CLTA, CNNM3,
COL1A2, CPLX2, CPSF1, CREB1, CSK, CYLC1, DAZAP1, DBT, DDX49, DGCR8, DOCK5, DOK3, DPF1, DRD4, DSC3, EEA1, EFNA2, EMILIN2, ENTPD5, EPHB4, ERBB3, EXOC5, EXTL3, F11, F2RL2,
FABP2, FARP2, FARSA, FBXW10B, FGGY, FNDC8, FOXB1, FOXJ1, FRMD8, FSCN2, GABARAP, GALK1, GINS4, GMPR, GNAT1, GOLGA8G, GP2, GP5, GPATCH4, GPR135, GPR25, GPR45, GPT, GRIN1, GRK4,
GRN, H1-1, H2AC11, H2AC15, H2AC25, H2BC14, H2BC3, H2BC9, H3C1, H4C13, H4C4, HACD3, HIC1, HIVEP2, HMGB1, HNF4G, HTN3, HTR7P1, ID4, IDH2, IGH, IGHD, IGHG1, IL18BP, IL21R,
ILF3, INTS8, IQCE, IRGC, JAK3, KAT6A, KCNIP2, KCNJ13, KIF1A, KIF24, KLF15, KLHL22, KLK15, KRT35, KRTAP2-4, LINC00474, LINC01558, LMAN2, LOC399904, LRP6, MAGEB3, MAGEC3, MAPK8IP2, MCCC2, MDM4,
ME3, MGAT3, MGRN1, MIS18A, MIS18BP1, MPL, MRPS16, MTF2, MTMR3, MTSS2, MTUS2, MYH3, MYO7B, N4BP3, NASP, NCOA3, NDUFAF5, NECTIN1, NFKBIL1, NIN, NINL, NPAS1, NPAS2, NPAT, NR2C2,
NRF1, NRL, NTN3, NUDT2, NUP133, OGG1, OPRD1, OR3A2, OTUD7B, PA2G4, PAPOLG, PAPSS1, PAX4, PBRM1, PDGFB, PGM5, PHF24, PIAS2, PIGQ, PIH1D1, PIK3R2, POGK, POLD1, POU3F4, PRLH,
PSD4, PSMD2, PTDSS2, PTGDR, PTPN3, PTPRA, RAB28, RAPSN, RARS2, RBM38, RBMY2FP, RBX1, RERE, RFPL3S, RIF1, RIPPLY3, RITA1, RNF5, RNGTT, RSL1D1, RXRB, SAA3P, SARDH, SCAMP4, SCN7A,
SHANK2, SLC22A14, SLC25A31, SLC25A42, SLC28A3, SLC31A2, SLC49A3, SLC50A1, SLC6A5, SLC9A3, SLCO1A2, SMARCAL1, SMARCC2, SMC1A, SNN, SORBS3, SP140L, SP3P, SPEG, SPMAP2, SRPK3, SSRP1, SSTR5, STX6, TAOK3,
TARBP2, TAS2R7, TCEA2, TCP10L3, TFEB, TG, TGFB2, TIMM8A, TLL2, TLN2, TMEFF1, TMEM259, TNFRSF10D, TONSL, TPRA1, TRAPPC6A, TRIM17, TRIM33, TRPC3, TRPC7, TSGA10, UBE2D1, UBE4B, UBXN1, UGT2B28,
USP39, USP49, VAMP8, VDAC1, VENTXP1, WASHC4, WDTC1, WNT6, XRCC1, XYLB, ZBTB39, ZBTB7A, ZFTRAF1, ZKSCAN1, ZNF239, ZNF253, ZNF273, ZNF318, ZNF592, ZNF613, ZNF668, ZNF701, ZNF768, ZNF771, ZZZ3

Set: PKN1 knockdown 96h MCF7
